Organism: Homo sapiens
Source: CM4AI KOLF21J CRISPRi Gene Perturbation Atlas, Harmonizome

Up-regulated genes (193):
UIMC1 CACUL1 CHRD RRAD TTC6 POU2F3 PCDHB8 HRH4 ZNF593OS PTPRR NUDT16 IFNK ADAMTS10 TMEM134 GNRH2 MUC13 AOC1 LVRN COL6A5 AWAT1 GOLGA8R CHD9NB IRF8 S100A16 HPX
TRIM29 VEGFD TMEM121 OARD1 C20orf144 SRGN SPATA31G1 PDILT FGF10 ORM1 MSLN PLIN1 OTOS ATF2 NWD2 FCGR3B OCM EMCN MOB3A VSIR LHX2 TFPI SMLR1 AGXT2 TRARG1
NOTCH4 TMEM244 HESX1 PCDHB11 ARRDC1 OIT3 TRPM1 C5orf46 HMX1 SLC30A4 RELB ZBED8 EIF3K CUL3 EIF5A2 RD3 TAFA2 TAF1L CFAP54 ARSH RABEP1 PLAAT2 R3HDML HES7 GPX5
TFIP11 MMP10 BIRC3 TAF9B CIDEA KRT13 LONP2 SPMAP1 KCNJ9 VWA3B APBB1IP GOLGA6A SQOR CCN3 IL4 KRT86 CX3CR1 ESX1 GPR62 PDYN AIRE THBD DEFB107B AGR2 EGR3
PANX3 SLC25A31 LYL1 AZGP1 KIF4B GTF2A1 TTLL8 SLC46A3 SFTPB DMRTC1B DUOXA1 PTPRH CLVS1 SPATA31H1 NAT16 CHST9 SPATA31C1 ZMYND8 ATP5ME KAZALD1 TMEM201 TAS2R5 WNT10B PRKCH OR8D4
ACKR5 LST1 SHE NGEF RHOJ MED27 OOSP1 BTC SAMD15 OR5H2 MYH13 TBL1X ASB15 TTC22 GP5 PREP LOC114841035 OR1A1 TMEM217 SPATC1 SPATA46 OR52H1 ZIC4 PAPOLB HMGB4
FGFBP1 TXNDC2 CDK5R2 S100B MLH1 GLI2 OTOP1 USP51 HLA-DPA1 AGT ACYP1 LIN28B INTS7 H3C13 SHOX2 COX6A2 BUB1B-PAK6 APOBEC3H KCNA5 SNPH ROPN1 OR1C1 TERB1 THEM5 FAM180B
USP26 C2CD4A ETNPPL SMPD3 RHAG EVPL C9orf50 GPR6 GHDC LYST AWAT2 EMILIN1 C15orf62 TCP11X1 HGFAC TEX38 PADI1 SLC22A11

Silenced gene: TRAFD1
